CPC009 HCC515 6H-BRD-K73285375-10.0
Homo sapiens, Enrichr library LINCS L1000 Chem Pert

Set type: genes differentially expressed after treatment with a drug or compound
Resource: https://clue.io/

Up-regulated or higher (26):
ADGRB1, ALDH6A1, ALG12, ATG3, B4GALT3, BAD, BAHD1, BAX, BEND5, CLDN7, CPNE6, ERBB3, HCG4, KHDRBS3, KLHL21, LYRM1, NR2F6, PGAP6, PHGDH, PMAIP1, PNLIPRP2, PTK2B, PTPRF, ST3GAL5, UTP25,
WASHC3

Down-regulated or lower (46):
AMDHD2, ARHGAP32, ATP2B3, BMP7, COX7A2, COX7B, DIPK2B, DTX2, ETS1, GABPB1, H2BC8, HAVCR1, HAX1, HBB, HFE, ID4, IMPG1, IREB2, IRF1, JUN, LPCAT4, MOCS2, MTHFD2, MYO10, MYO1F,
NOS2, NPEPL1, NQO2, NR4A2, NR4A3, NSUN6, OR10J1, PROM1, PRR14, REEP4, RGS9, RPA1, RREB1, ST8SIA3, SULT1E1, TBC1D1, TLE6, TM4SF1, TM9SF1, TXNRD1, WWOX
